# ZNF648

Organism: Homo sapiens
Source: CM4AI KOLF21J CRISPRi Gene Perturbation Atlas, Harmonizome

Up-regulated genes (236):
SPATA7, GPR52, DNAJB13, TAF1D, RANBP17, OR51M1, KCNE2, ARL4A, TRIM7, FITM1, IL26, DRD5, ACER1, ARR3, ZNF467, SAA4, CHD2, TUBGCP3, CEACAM19, NKX6-1, CLEC9A, ADH1B, MEIG1, ANGPTL8, FAM107A,
MYH15, SCUBE3, UTS2R, UGT2B7, SLC26A6, ARHGDIG, NR2C1, IFNK, CHRNB3, SLC25A41, KLF1, ZNF506, WNT10B, GOLGA6A, LAMC2, SMPD1, KISS1, PRSS57, PDYN, MINAR2, GGT5, TMEM212, POF1B, PRSS38, DLK2,
SP7, OR10G4, AQP9, MYO18B, TTBK1, RNF224, TEX52, CASR, DACH2, OSTN, TJP2, OXCT1, PTPN7, FUT1, FAM237A, SKOR2, POTEI, ASB15, PEX19, ERLN, C11orf86, TMPRSS11D, CNGB3, ARHGAP39, JSRP1,
GPATCH2, HBB, NANOS2, MYF5, EMCN, WWOX, UROC1, LAMB4, S100A7, RGCC, KDELR2, ANAPC7, SPATS1, ADH1A, SLC22A25, SYCP2L, CCN3, PDGFRA, SHISA8, IL6R, AREG, ALLC, NAA30, NANOS3, GJB6,
ZNF664-RFLNA, ANLN, RIC3, ADGRV1, IQCF1, DRC12, NR1H4, CEACAM16, CHRNA6, TPSD1, SLC6A7, GPR61, PARP3, KCNU1, SMIM1, LGI4, POTEC, ARHGEF10L, IL10RA, PPP3CB, CD52, PMP2, WFDC11, ITGB2, CCDC178,
TSKS, RNF113A, PLN, CHAF1B, SLC22A24, GALNT15, ZNF358, AQP10, HNF1A, LYPLAL1, MBTPS2, CD6, ESPNL, TMEM184A, CCDC195, GPR149, IQSEC2, AGR2, KIAA0753, SLC16A2, CFP, PSG3, MYOM3, ITGBL1, DDX53,
HTR6, REELD1, TBX10, MEIOB, CLEC12A, MYO9A, HES3, FGD2, CH25H, OR13A1, ALPK2, CACNA1S, DCUN1D1, CCDC27, TCTN3, TRIM74, NPNT, FOXE3, LRRN4CL, CD86, ALG10B, TRPM5, CRYBA1, GSC, PLCZ1,
SLC2A5, NCF1, MUC17, MMEL1, CYP2E1, PDE6A, SLC36A2, CLMB, PIGZ, TPO, SERPINB7, ASIC3, GEMIN5, TMEM235, RAB36, FGL2, PCDHB8, BAHCC1, SLC28A3, OSR2, LGALS12, MBD3L3, OR5A1, TAS2R5, OCA2,
SLFN12L, AQP6, KRT86, PELI1, KLHL33, COXFA4, FNDC8, FUT5, ZBTB8A, NT5C1A, DYDC1, TSPAN19, GIPC3, CASP4, SPNS3, TMEM217, SPATA31H1, LMOD3, SLC5A1, NUDT17, GABRR1, OR4D2, ST8SIA4, SEMA3F, LRRC15,
HAPLN2, PRSS50, SCGN, OOSP4A, H4C14, CX3CL1, OR4N2, TEX19, FGF21, USH1G, STPG3
